Gene list: CBLB
Species: Homo sapiens
Database: Harmonizome dataset LINCS L1000 CMAP CRISPR Knockout Consensus Signatures
Description: Cbl proto-oncogene B, E3 ubiquitin protein ligase.  (NCBI Entrez Gene Database, 868)
Link: https://ncbi.nlm.nih.gov/gene/868
Set type: gene perturbation
Association: gene-gene associations by differential expression of gene A following perturbation of gene B
Measurement: gene expression by L1000 assay

Increased expression (249):
CLC, TMSB15A, NUSAP1, RAPSN, HMGB3, TSPAN6, DLGAP5, PFKL, TMEM47, TCN1, REEP1, SEPTIN10, CDCA4, LGR4, FGFR3, MAP7, LTF, RNF167, KIF20A, SLC3A1, DHCR7, HOXC6, DNAJB6, YAP1, SLC12A2,
NUDT9, ELANE, NTS, COL1A2, SDC2, CRIP2, SPC25, TFF3, MPO, LAPTM4B, ALDH1A2, PDZK1, DEFA4, PIP, MGAM, NPM3, NRIP3, MYO5C, KIF15, UBR7, RCBTB2, TLR4, SPRED2, ZW10, GLG1,
INPP5A, WWTR1, S100A12, MFHAS1, MS4A3, CTSK, SGCB, MMP1, CCNF, GPSM2, CIAO3, HAL, RAPGEF5, LBR, LYPLA1, GSTT1, OLFM4, GPX2, SLC27A2, AUTS2, MCUR1, FBLN5, SNX7, THAP12, PRG2,
SACS, NCALD, KCNE4, AK4, CENPF, GPC3, COL4A3, GIPC2, PAN2, CDC25B, TTK, UTRN, MYBL1, FASN, SPRY2, EDNRB, HP, GBE1, SMC2, DACH1, NFATC3, EFNB2, CD81, NKX3-1, NANOG,
ATP11B, BIRC5, NDP, LGALS4, STEAP1, ZNF395, TSPAN12, CEACAM8, IARS2, BPI, EPHB2, NETO2, ANO1, PLK1, NDC80, AGTR1, PSRC1, CAMP, CEP55, CIT, ALG8, RNASE1, MGP, CYP4F3, TECR,
TPSAB1, GSTA4, RPS6KA5, TUBA3D, SEMA6A, NRN1, EXOC5, SMTN, CBX3, ARPP19, SAP30, VWF, CPA3, PTHLH, AKR7A2, GNA11, GNG12, FRS2, ZFP36L1, FBXO11, EPHX1, CDKN3, MNS1, KHDRBS3, ADGRF5,
GGH, DHCR24, TMEM204, PKP2, AZGP1, UCHL1, HMMR, GLB1L2, TMEM38B, NDUFB6, NEK2, SAC3D1, HADHA, FCGR3B, RARRES1, APBB2, DDHD2, NELL1, AGR2, ARHGEF40, TMEM63A, TBCD, SYNE2, NPY1R, ITGA4,
LANCL1, CLCA1, HEATR1, PBK, KIFC1, TOMM34, SLC39A6, ENO1, KIF11, PTPRN2, ETV1, ARHGAP19, MMP9, CCNB2, PRTN3, GDPD5, CXCR4, AAMDC, STMN1, ACAT2, CDC42EP4, ARHGDIB, PLAT, PON3, NBPF10,
SRGN, CCNA2, ACP6, CTDSPL, SIVA1, LYZ, CCND2, ZNF226, BGN, SLIT2, OIP5, IGFBP2, CACNA2D2, PCSK5, ACO2, SPAG1, KIF3A, KHK, TRIM28, PDIA3, KIF14, LMNB2, YME1L1, NEIL3, KIF1B,
LIG1, PSMD4, EPHA4, LRRC17, APMAP, GOLT1B, H2AC25, SPA17, AHNAK2, DPYSL2, CDH17, RNASE6, EIF3B, AMACR, RAB15, XPNPEP1, ADAT1, UGT2B28, ERBB2, IMPA2, RACGAP1, ALDOC, ANXA13, RPA1

Decreased expression (249):
GNAS MXRA5 HSPA1A GPRC5A KRT7 ISG20 COL11A1 C3 MAGEA3 ASS1 IL6 TM4SF1 GADD45A BEX4 HSPB1 BTG2 TACSTD2 RAB21 JUNB RCAN1 LUM KRT14 CDKN1A VAMP8 DNAJC6
TSC22D2 MX2 PERP DCN CYBA KRT6A PPL SERPINF1 DIPK1A COG7 GDF15 TFPI2 RSAD2 SYT17 IFIT1 FEZ1 ZNF91 SRPX ZFP36L2 POU2AF1 IFI27 THBS2 KRT13 SCN3A FABP4
LAMB3 CTSB ZFPM2 KYNU SIK1 RGS4 CFB MVP BLNK PPP1R15A SFN CFD ATF3 CRABP2 PLK2 CXCL8 CD200 MT1X RAB9A SERPINB1 PSCA FBLN1 MT1E CXCL2 RHOF
TGFA LRP8 SLPI TLK2 EIF5A IL32 KRT17 CD55 ASPN KRT19 ARHGEF2 L1CAM ELF4 SLC2A5 CLIC3 NFKBIA MT1F ARHGEF3 DNAJB2 KRT15 RAPGEF2 OAS2 EIF2S3 EEF1A2 MEN1
TNFSF10 SEZ6L2 PLPPR4 SLC38A1 ELMO1 SAT1 AIM2 DUSP1 ABCC1 LGALS3BP MAGEA12 DGKA MGAT2 ZMAT3 BAZ1A HBD TGM2 FOXF2 PITX1 JMJD6 RAB29 PIK3CA GAPDH MT1M SPRR3
ISG15 RRAGC SAMD9 CD37 OASL ELF1 KRT5 S100A7 CHGB CLCA4 RUNX1 MFAP5 JCHAIN SLN MT1G RGCC DUSP5 CHAC1 IRF9 VCAN MT1HL1 ABAT ZNF185 TFRC ZBED2
KLF2 BLVRB ID1 TARBP1 DUSP10 WDR45 TXLNA HMOX1 SCPEP1 RGS16 PMAIP1 DEPP1 SLC30A1 F3 ABHD3 LITAF FRZB GPX1 MAP1LC3B SLC2A10 HSPH1 LAT2 DNAJB1 IFIT3 MT2A
CAPG KCNJ16 PKP1 KRT16 PRKCI ADM XPO7 KIF5C PCOLCE FXYD5 PHF11 PEG10 SLC2A1 CLTB ALAS2 LRRC8D PIM2 TBC1D2 SPRR1B PIM1 SGCG PRSS8 ZFP36 NEU1 MUC16
DVL3 EGFL6 SNCA KRT6B TP53I3 HK2 ABLIM1 IRF7 SST COL5A1 H2BC21 TSPAN7 NDFIP1 S100A11 BASP1 YRDC PARP12 SULT1A1 IDH1 AKAP9 SELL ZC3H12A CADM1 OSBPL10 LYPD3
MAN1C1 AMOTL2 EGR1 PLSCR3 ATP6V0E2 TNNC1 CD40 STC2 TIMP1 KRT8 ANXA1 EMC3 R3HDM4 MXI1 ATP2C1 F13A1 COX6A1 NOP10 NPEPPS UXS1 PYCARD GSPT1 TENT5A ARMCX3
